Experiment: IRF5 KD HUMAN GSE50588 CREEDSID GENE 2801 UP
Species: Homo sapiens
Database: ChEA3 benchmark signatures
Content: genes that go up after a single transcription factor is knocked out, knocked down or overexpressed (GEO study)

Genes (321):
TMEM106C, GCNT3, IL4I1, IL32, BHLHE40, HYOU1, TESC, COL5A1, NOB1, CLC, CCR6, DDIT4, MND1, CDC42EP5, VAMP8, TYK2, CSRNP1, SEC24B, LCLAT1, ZSWIM8, PRKDC, MT1A, RAB4B, TRIM5, PTPRK,
WBP1L, PDGFRB, SEMA4A, PILRA, ALDH2, CD86, RASSF4, PRKCQ, CYB5R2, PEX11A, LYPLA1, STING1, ITGB2, AIF1, BIRC3, HCP5, NEFL, ACP5, NUDT14, ANKRD37, PTP4A3, CCDC28B, HERC5, MTFR2, HSH2D,
IGFLR1, PTCHD4, PRRT3, PTK2, TRAF1, CXCR5, RRBP1, AUTS2, CCDC88C, FSTL3, JPT1, SLC2A6, PTGS2, FBXL15, TNFSF9, P4HA2, OR1L8, ITGAL, POLE2, EGR1, PTAFR, NICN1, MLLT11, TSPAN33, OAS2,
MTMR4, GZMH, CXCL8, MT1F, STC2, DCAF5, KDM6B, TMEM91, NHP2, LGMN, TUBB2B, FSCN1, RPL37, CCT3, CR2, PGK1, PFKFB4, TNFRSF21, FCRL2, IFITM2, GNG8, SNRPA, LIPG, CD1D, GRM8,
GLDC, GJB2, FUT8, PLEK, NTAN1, NPL, TMEM131L, MAP2K2, ABCA6, G3BP1, DGCR2, SLC2A5, RIPK2, EEF1A2, VPS29, GALM, SERPINA1, GBP1, HILPDA, AHNAK, STOM, SLC16A3, ATP2B4, ITGAM, ACKR3,
COL9A2, LAMP3, TNFRSF9, SLC25A45, CCL22, SPINT2, STAT2, MMP7, VGLL4, RGS2, TCN2, IFI27, GRN, SIVA1, SEMA6A, PRRX1, HMGCS1, NINJ1, JUNB, CST3, ENO2, RAD54B, EEF2K, UBE2J2, SELL,
UPB1, TUBA4A, CCND1, MGAT5, TAPBP, TTK, MOB3A, PLAAT2, IFNG, DUSP2, BCL2L1, RNASE6, UNC119, SND1, GBP4, SLC9A7, HAPLN3, HES4, APOBEC3H, DEGS1, IRAK2, SERPINB10, EBI3, CARHSP1, GPRC5C,
USF2, MYO1G, POFUT4, CD40, SC5D, IL2RG, SPTBN1, IRF2BPL, MBIP, NCF4, CEACAM1, DPP9, IFT70A, ORC1, SNRPB, SLC2A1, PGAM4, TLR10, RGCC, CMTM7, KCNMB1, GRHPR, APOBEC3G, IL1B, ADGRE5,
LRRC1, NLRP7, CD244, DPYSL2, KDM3A, LGALS8, ASF1B, GALE, MSX1, SETMAR, GNA15, NOTCH1, ANKRD22, LETM1, CCL5, A2M, FUCA1, NUDT1, AQP9, MAP3K8, SGK1, SCD, FGF11, KDM4C, GZMB,
FCER2, BAZ2B, TP63, FCRL4, RAB33A, GPSM3, RAB2B, NAPSB, TP53BP1, CCL17, MSMO1, TACSTD2, CNTNAP1, CD69, ITGA1, CETP, FUT4, RAD51AP1, OASL, HMHB1, KIT, TPMT, PFKFB3, PKIA, TLR7,
RSAD2, CD1C, ITGB7, DNAJA4, FANCD2, NCALD, E2F2, PIGC, MGAT3, IL17RB, PTPRCAP, SYS1, TNFAIP3, GCH1, CXCR4, TIPE3, WASF2, GATM, TIMP1, CCDC167, PHLDB3, IFNA2, VKORC1, IFITM3, VPREB3,
SPATA24, AKAP7, CDH2, TNFSF10, TMBIM6, SLC39A1, ALOX5AP, SSTR2, MBLAC1, NCF2, KATNIP, RASGRP1, SNORA12, CLLU1-AS1, ALDOC, RAD51D, PLOD1, ELMO1, CLEC2D, FFAR2, NIM1K, MYLIP, MYRF, TNIP1, TMEM119,
ADAM19, ADGRE1, SASH3, CYB561A3, RGS16, FOS, MAP3K7CL, PLAAT4, LGALS3BP, TNFRSF11B, EGLN3, CD163L1, HERC1, EIF4ENIF1, DAZAP2, LGALS1, INPP1, CAMP, CREG1, RHEBL1, HERC6
